# OLR1

Organism: Homo sapiens
Source: Harmonizome dataset LINCS L1000 CMAP CRISPR Knockout Consensus Signatures
Set type: gene perturbation
Association: gene-gene associations by differential expression of gene A following perturbation of gene B
Measurement: gene expression by L1000 assay

oxidized low density lipoprotein (lectin-like) receptor 1. This gene encodes a low density lipoprotein receptor that belongs to the C-type lectin superfamily. This gene is regulated through the cyclic AMP signaling pathway. The encoded protein binds, internalizes and degrades oxidized low-density lipoprotein. This protein may be involved in the regulation of Fas-induced apoptosis. This protein may play a role as a scavenger receptor. Mutations of this gene have been associated with atherosclerosis, risk of myocardial infarction, and may modify the risk of Alzheimer's disease. Alternate splicing results in multiple transcript variants.[provided by RefSeq, Feb 2010] (NCBI Entrez Gene Database, 4973)

Increased expression (250):
RPS4Y1 CLU ADI1 SNAP25 DLK1 NEFH CHKB LRRN3 POLE2 ENPP2 CAMK2N1 DMAC2L COL4A5 SPARCL1 ABCG2 SLC4A4 SLC15A2 SORD GPM6A MEIS1 EFEMP1 SELENBP1 PIP5K1B ECI2 GATM
SELENOP IGFBP2 EIF1AY SRGN KDM5D TMEM14B LTF TMEM168 STMN2 RGS10 ABCC4 LTBP1 SDHAF3 NUSAP1 PRKAR2B SLC47A1 NREP MAP2K6 IGFBP5 SERPINB6 TCF21 NDP PAK1IP1 SLC6A8 FCER1A
FAM107A CA2 ADPRM TSPAN7 NQO1 DOK5 ACP3 BANK1 EGLN3 ASRGL1 MEIS2 SLC3A1 SKIC8 CETN2 PLCB1 DLEU1 RHOB GUCY2C HILPDA EMX2 CCNA2 NRCAM NQO2 MPC2 ADH5
PDE4B GREB1 DCK CYBRD1 GJA1 BIRC5 SPTSSA RNF14 SLC16A1 NIPSNAP2 LYRM4 RASGRP1 RAB4A EAPP EEF1E1 SUMO3 MAD2L1 TUBB2A HSPB6 ID4 CCNB1IP1 NIPSNAP1 HOXB2 MRPL48 TMEM267
CLDND1 ANGPT1 HDDC2 COPS4 MAL PEX2 AKR7A2 SH3YL1 FCGBP CD69 PPP3CB CRYZL1 COMMD8 ALDH1A2 DCXR ARID4A AQP4 FABP7 RPS5 P3H2 LGALS3 SCGB1D2 CX3CR1 PEX3 TGFBR2
DLGAP5 APOBEC3G NR2F1 IDH3A AOC1 PTGDS PDSS1 SRP72 NPY CXCL12 CA4 LSM2 PRKAG1 COL21A1 KIF2C CCNB2 SRI DRC9 MAOB VSNL1 COMMD10 TOMM22 AHI1 AGT HBD
GMPR LPAR1 UBE2N GAP43 MGST3 HSD11B2 NPR3 RANBP1 XK MAT2B SPON1 COG5 LY86 FECH SEPHS1 ATP8B4 NUDT21 CD177 HBB PBK ACADM SLC22A4 EAF2 DCUN1D4 FAM162A
ALDH3A2 DAZAP2 AKR1C3 TFRC HOXB6 NLGN4X HLA-DRA TPM4 SCGB1A1 GTF2A2 CKS1B SLC4A1 NOC3L ILF2 CENPX KLK2 ITPR1 PRUNE2 RAB33A SETMAR MGAM ZNF423 GCA TRIM13 NTAQ1
NEK2 ACP1 TSPAN12 HMGB2 P2RY14 TMEM100 CDC42 TFDP2 ITGAE ZBTB18 IL2RA COX16 GPD1L UQCRC2 SKP1 OLFM4 MT1F POT1 GFAP AHSP COG2 CNOT8 ACTL6A H2AC25 VCAM1
DHRS3 SCGB2A1 CLCA1 ABCC3 RBX1 CRYL1 RCAN2 RSL24D1 WFDC1 RLN1 RLIG1 C7 HSDL2 PLA2G4A CSRP3 SIDT1 DPP4 GUCY1B1 KIFAP3 PREPL MME GPM6B PTGS1 ACYP2 GPR65

Decreased expression (250):
SPINK1, CHP1, GNAS, NFKBIE, COMP, KRT14, ASPN, MBL2, FN1, COL10A1, KRT23, INHBA, XIC, MAFB, FNDC3B, KRT17, COL11A1, SERPINB5, HSPA1A, ISG15, PLAAT3, THBS2, BRD2, ANKRD11, LIPG,
MX1, HSPH1, PLXND1, PLS3, IL1RN, ACSL1, CEBPB, OAS3, TRIM29, MX2, G0S2, POU2AF1, TNFRSF10B, PLK2, HSD17B2, CEL, PDPK1, FABP4, MAP4K4, LRPAP1, LRRFIP1, ENPP1, LAMC2, SMC1A, PLXNC1,
ZNF281, MFAP5, KRT7, LRRC15, SPRR3, COL16A1, PROM1, SPHK1, BRD4, TGFA, ECM1, SMAD7, THOC2, ELF5, ANO1, GPNMB, GOLGA8A, TNFAIP3, ENC1, VGLL4, STK10, IFI6, CTSK, DYNC1LI2, CLDN1,
SOX4, TSPYL5, PIP, LY6E, SLC75A1, DDX21, GRN, KLF5, DDX42, SCPEP1, SFRP4, INSR, BBX, RAP2A, ABHD2, OLFML2B, DOCK9, PIEZO2, MYO6, NUAK1, GOLIM4, BAZ2A, MPRIP, SLC20A1, RNPS1,
AP3D1, COL5A2, IFIT3, SWAP70, NFATC1, ZMYM2, USP47, THBS4, NDE1, OAS1, KLF2, OAS2, CYP1B1, KANK1, TAP1, MICAL2, VPS4B, JUP, IER5, GABARAPL1, SLC31A2, CHD4, DPYSL3, CCN2, PLAU,
EML3, PELI1, EIF6, DUSP4, QPCT, DIPK1A, TXLNA, STK26, RNF128, NPC1, KLF6, CXCL8, HMOX1, RRAGD, TPP1, ZBTB38, GREM1, MED13, EPHA2, TRIM14, LMNA, SPRR1B, LTBP2, ATP9A, PXDN,
JMJD1C, INAVA, IFI44L, USP22, GSDME, PIEZO1, DUSP7, TSC22D2, CD163, HEXB, FOXO1, OASL, GLA, FBXW7, GPR137B, LAMB3, PLPP2, SIK1, KRT6A, RFX5, NCOR2, SERPINE1, ARHGEF2, LAMP1, TIMP1,
ISLR, SLC2A6, PCDH9, MFGE8, TIPARP, PPIB, GSTP1, SOWAHC, TIMM22, NFAT5, RUNX3, DNAJA1, COL9A3, GADD45A, CRK, STAP2, MN1, ARAP1, PFKFB3, FILIP1L, HLA-B, CDKN1A, ITPR3, HBEGF, GABRP,
KRT18, SLC6A14, HSPA6, P3H1, DNAJC3, TRIB1, MALT1, KIF5B, ZBTB43, TUBA4A, ATG2A, TBC1D9B, ZCCHC2, SKIC2, IFIH1, HERC5, IRAK1, MAFG, PRRC2C, FXYD5, PPIF, RAPGEF2, MIA, TUFT1, TRIM44,
BCAP31, KRAS, MFAP3L, ISG20, MCM2, ELF1, PPL, AKR1D1, WDTC1, CTSA, ZC3HAV1, RIPK2, GPRC5B, PSCA, CHST11, EIF5B, SAMD9, DDX3X, EGR1, SPRR1A, USP9X, IGHMBP2, MYH9, JMJD6, ZNF148

Link: https://ncbi.nlm.nih.gov/gene/4973
